# Cell-essential genes in K-562

Organism: Homo sapiens
Source: BioGRID ORCS
Library: Human Activity-optimized genome-wide library (CRISPRn, knockout, Cas9)
Format: Pool, negative selection
Genes scored: 18166
Analysis: Kolmogorov-Smirnov
Hit criterion: Score.1 (CRISPR Score (CS)) < -0.1 AND Score.2 (p-Value) < 0.05
Study: Wang T (2015), PMID 26472758

Genes with a CRISPR Score (CS) < -0.1 and corrected p-value < 0.05 are considered significant.

Hits (1656):
EIF4A3, BCR, RPL8, DBR1, PRPF19, RPS28, SMCHD1, ABL1, PELO, MAPK1, ATP6V0C, RPL23A, TRMT112, EIF2S1, DTYMK, SMC3, RPL35A, MARS1, HSPA5, EEF2, EFTUD2, CDC16, HSPE1, SF3B3, RPS19,
RPS4X, TUBB, CDC45, IARS1, RPL10, CLP1, RRM1, RPL18, UMPS, CCDC116, AHCYL1, NUP214, IMP3, AQR, RPS3A, RPL32, RPL15, XPO1, MVD, PCNA, SRSF2, PRPF8, TXNL4A, DDX21, INTS3,
ESPL1, PHF5A, PSMA6, EIF3A, RPL13, RPS7, RPS12, DDX54, RAN, RPS15, DYNC1H1, POLR2L, SEC13, RPSA, SNRPF, RPS13, RPS8, RPS6, SMU1, RUVBL2, RPL26, GPN2, RABGGTA, RPL18A, PTPMT1,
SUPV3L1, ANAPC2, RPL36, HSPA9, RPL7A, RCC1, ATIC, RUVBL1, HIC2, POLR1C, ATP6V1A, REXO2, SRSF1, EIF6, RAB36, UBE2I, DHFR, RAD9A, PHB2, GATA1, GGTLC2, DDX49, RPS14, RPS3, FIBCD1,
WDR43, POLR2B, CDIPT, NELFB, UTP23, PRPF31, QRFP, PPIL2, YARS1, UBA3, DNM2, NARS1, HARS1, SARS1, ECD, POLR2J3, POLR2C, WDR33, DARS1, HSCB, POLR1B, USP5, TONSL, POLR2A, SNRPD1,
TERF2, PPM1F, TBCC, PES1, GOLGA6L1, CCT3, CDC20, TSLIG1, DHX8, SCD, RSL24D1, EXOSC4, CAD, PFN1, SOS1, RPS17, RPL9, RPL11, QARS1, SNAPC4, GINS2, ATP6V1B2, DTL, RABGGTB, PSMB6,
POLA2, RNGTT, EIF5, TFRC, PELP1, RFC2, ATP6V0B, TBL3, MRPS16, RPL6, POLR2G, GTF3C2, COPE, DHODH, POLR3H, GRB2, RPS9, TARS1, GAB2, SFPQ, SNRPD3, CENPM, RPL13A, LRR1, POLE2,
POLR2J, RBM14-RBM4, RBM14, CDT1, USP39, NSF, IARS2, PCID2, RPP21, WDR83, SDF2L1, DDX23, RPS11, NCBP2, RPL5, RFC3, VPS28, TUBGCP2, INCENP, SS18L2, MTHFD1, EIF3G, GNAZ, RBM8A, CDK1,
POLR1A, PFAS, DKC1, EEF1A1, FAM50A, FAU, OGDH, NOP58, POLR2I, PGAM1, PAK1IP1, EXOSC6, EIF3D, FLVCR1, PSMC3, KPNB1, ARVCF, RPL17, DNM1L, DHX35, SSU72, EIF4A1, HINFP, EIF2B3, SRSF3,
VARS1, WDR74, BUB3, NRF1, GMPPB, MCM2, RPL37A, RPS23, DNAJC17, ZNHIT2, NCAPH, PWP2, PFDN6, RRM2, TTI1, MED15, KRI1, RPS15A, CCT2, ARL2, EIF2B1, RPL27A, MCM3, HSD17B12, DDX20,
LTO1, RPL3, CPSF2, GUK1, LSM2, NVL, GRPEL1, MAT2A, RPL12, SF1, FARSB, ZDHHC8, MRPL4, ANAPC11, RPL23, NDC80, FPGS, SRBD1, XRCC6, DOLK, SKIC8, GPN3, RPL14, MRPL57, SPOUT1,
NGDN, PPP4C, POLR2E, GTF3C1, SNRPB, RPL37, EIF5B, NUP85, MEN1, CCT5, COA5, PRMT5, NOP2, CFAP298, RFC5, TRAPPC1, RPS20, RPS10, ZNF622, PRPF6, CENPA, POLR2J2, ATP6V1D, YPEL1, RPL38,
SF3A1, EIF2B2, PSMC6, CHERP, RPL24, SNU13, UBE2M, PSMD14, DDX47, WDR3, XAB2, BUD23, LAMC3, TELO2, PSMB7, SAE1, PSMB4, ADSL, PSMB3, EIF3CL, PPP1CB, PSMA7, RPL27, MCM5, PRC1,
CARS1, MARS2, MED11, KLHL22, ABCE1, RPL35, GAPDH, H3C13, SARS2, KIF11, TPX2, TCP1, DHDDS, ERCC2, DNLZ, DDX46, LMO2, PUF60, GRWD1, WEE1, MED30, NUTF2, VPS52, UBE2L3, DDX56,
HSPD1, UBE2N, EIF2S2, RPLP0, CDC23, PSMG3, HIRA, H3C14, H3C15, HMGCS1, CDC123, NBPF10, BYSL, UPF1, IGLL5, FARSA, WARS1, DDX18, PPAT, HCFC1, FNTB, PRELID3B, EIF2S3, UBL5, SMG5,
CFL1, BIRC5, NAA25, MED17, MED20, MYBBP1A, CKAP5, MTPAP, BUD31, UBA1, U2AF2, EIF3C, NDOR1, CTAGE9, PNKP, POLR1F, IMPDH2, AURKB, AFG2B, EPRS1, EXOSC5, POLR2F, ZMAT2, CPSF1, CLNS1A,
NAMPT, CPSF3, SNRPD2, CCT7, DIS3, ISG20L2, OSGEP, RPL4, DHX33, NOB1, DONSON, SEC61A1, GEMIN5, RPL31, HEATR1, UBA52, COX15, NUP160, ATP6V1E1, SF3B4, VCP, NEDD8, TANGO6, SNRNP70, ATP5F1D,
DGCR8, MYT1L, THG1L, CYCS, NIP7, RANGAP1, INTS5, ZPR1, UTP4, ATP1A1, CHMP2A, PPCDC, RACK1, CHKA, TSR2, TIMELESS, CACTIN, DHX30, PLK1, AHCY, EP300, CCT4, HMGCR, RPP14, TP53RK,
WDR18, GTF2B, WDR77, CHMP6, GTPBP4, ACTL6A, MAK16, SF3B2, TICRR, PABPN1, SF3A2, GTF2H3, EIF1AD, PGK1, HNRNPU, NUDT21, ZNG1E, ZNG1C, AARS1, MAU2, UTP25, RTF2, TRMT2A, TARS2, YJU2,
NUP93, PPP2R1A, TRRAP, BANF1, RTCB, POLE, EIF3I, MYB, CSE1L, SNAPC5, ACTR10, RBM17, XRCC5, NOP16, POLD2, CSNK2B, PRELID1, PHB1, NOL9, RPS27A, MYC, CCT6A, KARS1, SPC24, RBX1,
TOP3B, TXNRD2, POLR2D, NOC2L, PCYT1A, RPL30, NPIPA1, DDX10, MED22, PSMC4, PRMT1, PSMA3, TIMM13, RTL10, CIAO3, ANAPC5, GTF3A, NRDE2, TPT1, SDHA, LDB1, WDR12, RARS1, IMP4, RPL34,
RCL1, RBM19, NOL6, PSMD6, FKBPL, RPA1, MASTL, AAMP, PPCS, ARL1, DHX15, PRPF38B, DAD1, NFS1, THOC3, TFIP11, CRNKL1, EIF3B, KRR1, POLR3A, CDC73, RBM25, ZMAT5, PGD, CDC40,
VPS29, PRPF4, UTP20, VPS53, CDK9, TMX2, GFER, TUBG1, RPS5, IPO13, TTC27, PRAME, RPN1, ITPK1, HAUS5, SIPA1, ERCC3, THOC2, AIFM3, CDC5L, ZBTB11, SART1, SLC7A6OS, LENG8, RPLP2,
FBXW11, EXOSC7, TRMT61A, RPL10A, HAPSTR1, GART, RPS21, HDAC3, EXTL1, POLR3E, ATRIP, CYC1, FIP1L1, HNRNPC, EIF5AL1, SNRNP35, BAP1, DDOST, HSD17B10, PAICS, ESS2, UQCRC2, SNRNP25, NOC4L, DGCR6L,
SMC1A, CEP131, MTG2, WDR46, TAF1C, DDB1, NPIPB5, WDR25, RPS2, PAFAH1B1, CRLS1, DNAAF10, RPS25, SDHB, HAUS1, OSBP, MCMBP, YARS2, DNAJA3, NUP62, UPF2, ISCU, SUPT5H, URB2, RRS1,
TBCD, TBCB, CDS2, TOP1, TRMT5, RAD21, TMED2, AURKA, PSMC5, NSA2, RARS2, ATL2, SREBF1, ATP5F1A, NOP56, HUS1, SMC2, INTS9, SRSF7, VARS2, RPL7, RPS29, COASY, SF3A3, GNB1L,
U2AF1, CBFA2T3, MRPS2, DCTN5, DCTN3, CDC37, ZNG1F, SRRT, NAPA, WDR5, RPS16, INTS1, YME1L1, NXF1, DDX51, TTI2, SCAF1, PRR13, COPB2, SDAD1, MED1, MRPL46, PSMD7, SAP30BP, CENPI,
VPS18, POP4, CTPS1, SSBP3, DOHH, RANBP1, PI4KA, ELAC2, RPAP1, RFT1, RAE1, RAD17, CCNH, MED14, RBMX, AGAP9, CDK7, RAD51, SYS1, CINP, INPPL1, ALG2, MCM7, UXT, MED27,
WDR36, NAT10, TUFM, MRPL44, VPS25, KAT5, SNRPE, H4C14, H4C15, YJU2B, TUT1, RBBP4, RBM39, MED16, PSMB5, NSMCE3, ZNF280B, MRPS10, LUC7L3, SRP19, RRN3, SNRNP200, ABCF1, QRSL1, PTPN11,
UBB, RPTOR, METTL16, PCF11, MRPL38, RACGAP1, PSMA2, NUP133, ATR, ETF1, AIF1L, SAMM50, CDH24, MRPL37, AFG3L2, GGPS1, SMARCA4, KMT5A, SCAP, RSPH14, SBNO1, MRPL20, TSSK2, EXOSC2, PSMA1,
SLC7A5, TOP2A, NDRG3, HARS2, AP2S1, NCAPD2, EXOSC8, KIN, CNNM4, PSMD1, GINS1, CEBPZ, SUPT16H, MRPL45, PMF1, CSTF3, ZMIZ1, TRIM52, GTF2H4, H2BC18, EIF5A, HYOU1, THOC7, EIF1AX, DDX41,
GINS3, UBA2, ATP5MF-PTCD1, PTCD1, PSMC2, SNRPC, EEF1G, MRPL42, POLRMT, EMC7, GLE1, CRKL, ACO2, ABCB7, COX4I1, AGPAT1, LAS1L, NALF1, ZNF280A, TXN2, NHP2, RRP12, CHD4, FBL, YAE1,
CIAO1, BSG, WDR26, TBC1D3C, RPL7L1, PSMD2, MED12, PISD, LSM7, CTAGE4, GCLC, YDJC, POLR3C, YTHDC1, SCO2, WDR82, GPS1, INO80, PAM16, NBPF15, IDH3A, TUBGCP4, NUDC, CENPW, RPP30,
BCL2L1, PSMD3, SLC16A1, NUBP1, PTPN1, STN1, TIMM10, SSBP1, NUP98, CSTF1, PSMC1, PNO1, MVK, SDHC, ATP6AP1, RPL22, COX17, PGS1, PPP2CA, RRP1, NLE1, AIRIM, DLST, HNRNPK, WDR75,
FDPS, ADSS2, DDX55, UTP15, TMED10, NOP10, TUBGCP3, P2RX6, VWA7, LTV1, SLC25A51, FCGR1BP, DHX38, LSM3, CIBAR2, DGCR2, H2AC14, NAE1, KAT8, RPA3, TTF2, UTP6, POP1, SPCS2, FAM78A,
VMA22, YRDC, GGA3, GTF3C4, SRSF10, ANAPC4, TAF6, GPRIN2, BAG6, MRPS25, FDXR, DIMT1, MRPS35, MRPS6, MRPL41, KMT2A, ATP5F1B, TWNK, MMGT1, RRP9, YKT6, PPP2R3C, TRPM7, PDCD11, EIF2AK4,
SMG1, TAF6L, TCF3, TBATA, SLC6A17, CIAO2B, NUS1, ZC3H18, PPIE, SLC20A1, MRPL43, EIF3E, PIK3C3, TOMM40, MPHOSPH10, MYBL2, CHORDC1, MBTPS2, GARS1, PPP1CA, WDR1, LARS2, SPC25, PSMA4, LIN52,
BRF2, NOL12, ELL, TBC1D3, PMVK, HSP90AB1, ORC6, CYB5B, MRPL23, ROMO1, TRIAP1, FARS2, HNRNPL, LARS1, RPA2, SCGB1C1, XRN2, CHGA, CAPZB, NSMCE1, TBC1D3F, NSL1, ISCA1, ZNG1A, EDC4,
MYH9, CAPN9, MRPL17, SON, SEM1, ALDOA, WDR70, MRPS14, NRBP1, CSRNP1, SKP1, SART3, GEMIN8, PPA1, ANKRD11, PPAN-P2RY11, PPAN, TNPO1, NPAT, NOL10, CCNC, TRAPPC3, PSMB2, FDX2, SLC7A4,
MDC1, RFC4, MDN1, YIPF3, MRPS5, MICOS10, RPP38, HAUS7, DAP3, TOMM20, PKMYT1, COPZ1, RFK, MRPS18A, ARMC7, NUP88, NUF2, CHEK1, TAF1, MED8, ECT2, CTC1, NDUFAB1, ANAPC10, HNRNPH1,
CUL9, ZC3H4, COMT, RNMT, CLDN5, GMPS, TTC1, ATP6AP2, EIF2B4, SACM1L, MRPL51, ELP3, RNPC3, EMC3, SRP54, URB1, DHPS, TRAPPC5, MRPL53, MRPS18B, BCS1L, GNL3, ARHGEF4, SPEN, RMP64,
FRMPD2, EFR3A, RPS18, FTSJ3, MRPL21, MRPL34, PRORP, BCCIP, RTF1, TIMM23, MRPL16, GADD45GIP1, GSC2, DPAGT1, ACTR8, MEPCE, TSR1, TRUB2, COPS5, PTPN23, AURKAIP1, AAAS, RTN4R, ELP6, ALYREF,
GEMIN4, CCT8L2, KDM8, KANSL3, H2AC18, H2AC19, WNK1, TAF3, MMS19, TSEN54, LIG1, RIMBP3C, TRIM48, VPS13D, ZCCHC7, MED24, DLD, TRAPPC11, NARS2, POLR2H, ZBTB47, TRIM28, TAFAZZIN, SERPIND1, BRD2,
PPP2R5B, MRPL12, MED7, ARIH1, CMIP, DNMT1, NOTCH2NLA, MRPS21, MRPL10, MCM4, INTS4, GINS4, INTS11, CHAF1A, KIF23, TBC1D31, CENATAC, KIF20A, MTOR, PITRM1, RBBP6, C10orf55, SEPTIN5, MGAT3, PCBP1,
RPL29, GCN1, SUPT7L, UBE2S, AGPAT5, ILF3, RBBP5, DDX6, PSMG4, POLA1, MOCS3, PGM3, ALDH18A1, COG4, SUGP1, DNAJC14, EIF3L, MRPL28, ZFP36, CDCA5, SHOC2, SLFNL1, PDRG1, KANSL1, TUBB8,
TANGO2, NOC3L, CLTCL1, VPS16, RGP1, THAP7, SCARF2, EBNA1BP2, SP1, TRMT10C, RAD51C, NFYC, H2AC13, FOXE3, TBCA, ZNF74, DRGX, EMC1, MYO7A, DOCK6, TBC1D3B, SRP9, HJURP, SETD1B, MAP2K3,
RIF1, MFAP1, CCT8, EIF4G1, PNPT1, UTP14A, PSMB1, PHGDH, GPN1, KEAP1, ORC3, MRPS34, POLR3K, SNAP29, SRCAP, EARS2, RIC1, FEN1, RAF1, POLR1E, SPRTN, METTL14, ALG11, MRPL3, MRPS22,
GET1, KCNA2, COPB1, PET117, VMP1, SMN1, SMN2, MRPL40, MRPS12, TNPO3, STIP1, ATP1B3, CSDE1, RTTN, NUDCD3, SNRNP27, DDX11, MED18, CNOT1, CEP57, TPI1, LEO1, PABPN1L, TEX10, TAF8,
GSPT1, NMD3, FAM25C, MED26, PIAS4, SNIP1, POLR3B, MED10, RASGRP2, ELP5, MRPL39, WDR7, EXOSC10, LSM12, PPP1R2, THOC5, CTNNBL1, PDE4DIP, TAF13, SMARCB1, CENPT, URM1, RHEB, PLCB3, FNTA,
TSPYL2, MBD3L2, AMHR2, CDC6, PHLDB1, PCM1, SLC12A9, ACBD4, COX7C, COPA, POT1, SMC4, EXOC3, TIMM44, CABIN1, THAP11, DARS2, PLEKHG2, ATP2A2, INTS8, GTF3C3, IGSF3, NUP188, PWP1, GFM1,
GFPT1, EIF3F, STRIP1, MAGOH, PEX26, IPO7, TMEM258, BAZ2A, MCRS1, LRPPRC, HGS, GNL3L, UQCRC1, CTU2, RINT1, GTF2E1, HAUS8, MAPK14, MNT, DDX1, MIS12, PRIM1, SMARCD1, SMTN, SRRM1,
COPS3, GPC5, TRNAU1AP, PTEN, CTR9, ZBTB7A, CCNA2, SSRP1, SLC25A3, RANBP3, RPAIN, CLASRP, GP1BB, SNUPN, C19orf53, DHX36, ARCN1, CIAPIN1, TCEA1, CAND2, MNAT1, PTCD3, LUC7L2, IVL, ATP5PB,
VPS54, STRAP, AARS2, ARHGAP22, PIM1, PCNX3, TIGD3, DDX24, ATG2A, KCTD21, ATP5MG, THAP1, CRACDL, OXER1, PSMD4, WTAP, CWC22, COX11, SLC1A5, NAA30, ZFP91, SRF, MAP7D1, TEDC1, IPO11,
NOL8, TYMS, CLTC, ZNF407, LIPT1, SERF1A, SERF1B, PSMD12, NPAS1, AK6, ZFPM2, TMEM63B, MCM6, DHX16, CSF1, DYNLRB1, ANAPC15, MAP3K11, MAVS, TUBGCP5, ACIN1, DCTN2, CCDC86, ZNF830, POLG,
GPR75, WRAP73, SUPT6H, SOD2, COX5B, SGF29, ELOC, SMG7, POU5F1, CELSR2, MIS18BP1, SHMT2, TARBP2, TACR2, NOL11, FHL2, GRHPR, MRPS24, GPKOW, GARIN1B, ABCC1, C9orf78, C22orf39, CWF19L1, UNC5B,
SIN3A, NUP155, ZFC3H1, MBD3L3, SPOCK2, MBD3L4, MRPL33, HBS1L, RARG, XRCC3, PFDN2, TRAIP, PMPCB, NUP58, DPF2, TACC3, ZNF335, FADS2, CXXC1, ELP1, DDX39B, AATF, RHOC, DYRK1A, BRMS1,
POLR1G, USP35, MTG1, MCM3AP, DNAAF8, NCAPG2, CLPTM1, RDH8, MRTO4, LEMD2, ELOA3P, GTF2E2, ERCC1, ZC3H3, TKT, ZEB2, CD81, ZSCAN2, KIFC1, MED13L, WARS2, BMS1, H4C12, H4C11, SP7,
RCCD1, NFE2, IER2, GSE1, PDE1B, GABPB1, EIF4B, TUBGCP6, CDK8, MTCH2, UQCRH, PSMD13, ARPC4, CHCHD3, DHX9, PDCD2, RCC2, ITPRIP, FAM32A, KCMF1, WAC, MMACHC, RPS6KA4, KLF1, ANKLE1,
NPY4R, MTR, MMS22L, GSTP1, USP22, TSEN2, RTEL1, LCMT1, YBX1, JTB, MTERF4, TXN, TADA2B, SLC38A5, EIF3K, OSBPL7, UTP3, COQ4, ABCD4, POLR3F, AFG2A, UBL4B, PATL1, CMTR1, NUP107,
RTRAF, GATAD2A, AKNAD1, PPP5C, KNL1, SERTAD3, GNL2, ADAT3, SORT1, GOSR2, MIPEP, FIS1, MBD3, NCBP1, METTL17, ACLY, PNN, AZIN1, MSS51, MICOS13, MRPS15, ABHD11, TAF10, GDPD5, KTI12,
RIOK1, DPH3, HK2, GET3, NOP9, ELOF1, PFDN5, CUL3, NAALADL1, KANSL2, PIAS1, NMT1, MTA2, DAXX, CHMP5, U2SURP, TCOF1, PPRC1, COPS4, XAGE1A, XAGE1B, UBE2A, FERMT3, FAM149B1, GANAB,
SRP68, MRPS7, MADD, FHOD3, SYNPO2L, COX4I2, ATP2C2, BID, CHI3L2, PABPC1, ATP6V1H, SP3, NBAS, BDP1, KCNQ4, MAD2L2, PRPF3, HEATR3, INTS13, UFC1, TBC1D2, CDC42BPG, BORA, SCFD1, PYGM,
PSAP, GPI, SLC38A10, DPH1, ACTR6, KPNA6, ENO1, INKA2, EFL1, MBD3L5, SYT15, INTS15, SMG6, PTPRH, NDUFA13, CIDEC, BTF3L4, SLC26A10P, TSPAN31, DLGAP5, SHE, CTDSP2, CHTF8, ANAPC7, ZMYM3,
HVCN1, ZFPL1, NPEPPS, FLII, EMC8, KCNK4, CARS2, KDM2A, BLOC1S1, MOB4, DLG5, TCTN1, RNF8, IBA57, MED23, SLC25A45, HAUS3, ZSWIM8, LAMTOR2, MPL, AGMAT, MTIF2, FOXA3, R3HDM2, CLPP,
PRDX2, MCL1, PLAU, ZBTB2, GON4L, PKM, SEPHS1, PEX16, ASAH2B, MRPS31, PSRC1, GSS, MAPKAPK5, TET3, SGMS1, CWF19L2, HSPA14, CNTN2, NCAPD3, ASCC1, TRAFD1, ETHE1, LAMTOR4, KDM2B, PCNT,
BIRC6, ATP5PO, KCNMA1, CAMK2G, ZCCHC14, PRUNE1, LYL1, MACROD1, C2, BRD9, C1orf162, C1QBP, KIF18B, TMEM216, NBR1, DUSP26, METTL1, DDX39A, BRAF, NSUN5, ATL3, ANKS3, RBMY1F, LPCAT3, OVGP1,
GCNT1, RAD23B, ZNF708, COMMD6, EDNRB, ANP32B

Cells: K-562 (Chronic Myeloid Leukemia Cell Line)
Setup: Timecourse, 14 Doublings
Phenotype: cell proliferation
